Organism: Homo sapiens
Source: Enrichr library HDSigDB Human 2021
Set type: gene signatures collected for Huntington's disease research
Resource: https://www.hdinhd.org/

Genes (1363):
ZP2, IFNA10, DKK2, FOXO3, GK2, JADE2, PLXNA1, ELOB, SPAG11B, MAP2K2, PIWIL2, PAX4, FLAD1, CNN1, AP1M2, RAPGEFL1, MZB1, PCK1, THTPA, EEF1AKMT2, MCAM, G6PC3, TIE1, CC2D1A, INTS5,
AMT, TSSK1A, CD209, TIMM23B, TNNC1, ALPI, SMG7, TBL3, CAMK2B, VGLL4, BFSP1, PPP1R10, AJAP1, CD248, KIR2DS3, NRGN, HEG1, BIN1, NRG1, GM2A, COX5B, POLL, JAK3, ADAM22, DENND2A,
NUDC, GP1BB, SSH1, LAT2, DUSP4, MRPS34, GGTLC3, ALPP, LGI1, ID4, THAP4, CNTN6, DGKQ, NPR1, ARHGEF4, SCN4A, SYNGR3, OR2B2, ABCG2, MAP2K3, SNCG, PRPF19, RNPEPL1, SCNN1B, INSL3,
GART, PRRC2C, SLC5A5, ACTN2, PRL, HK1, SHISAL1, PLOD1, RGS10, NR2F2, HACL2, RUNDC3A, KLF5, SEC31B, HDLBP, FAM174B, CFLAR, OR51E2, ICA1, KIR2DS5, GAST, PIGQ, KIR2DS1, DIO2, CD74,
TBC1D2B, BSCL2, TRMT61A, SOD3, ACAP1, ACRV1, GRIK5, ARMC9, SCN11A, EIF4EBP3, MDC1, ODF2, DBN1, GOLIM4, CACNB2, PAX9, SAA1, MPI, GTF2H4, CIDEA, MUC3B, CD151, MYL9, SARM1, CHRNA4,
SH3D19, PMEL, NFIC, AQP4, IFNA21, CAPN9, KCNH2, LRP12, PRH2, MRTFA, GEM, SCN2B, DNAH2, RAPGEF2, TGFB1, H2AB1, MMP9, RND2, SGCA, ADARB1, CLU, PLA2G6, TAOK2, EMP3, SEMA3E,
SPMAP2, ACOX3, PRB1, RUNX1T1, SGCD, ZMYND8, ARHGAP1, TTC27, PIK3C2B, AGAP2, FRAS1, PQBP1, PGM5, SRPX2, ECSIT, PTPRO, BBLN, P3H2, RUNX3, ARID1A, ADGRG1, HOXA11, MPDZ, CHMP6, HGFAC,
UNC45A, PTGS1, INO80B, DDX24, IQCC, ZBTB17, NOTCH1, GRB7, RUVBL2, DCAKD, C4B_2, CBFB, PGLS, FKBP2, SNCAIP, BMP8B, VGLL1, IFNA14, SPTLC3, CLTB, RPL37A, GINS4, NCR3, SIT1, PGGHG,
PARD3, KRTAP5-8, ABCG4, RPLP2, TRPM2, SF3A2, TBX4, VWF, KRTAP5-4, NCOA1, BAG6, FASTK, KDM4E, AK1, SSX6P, UPK3A, PTPN21, SIK2, RPS11, CDON, COX10, CELSR1, DHDDS, PSPN, CEL,
USP7, CHPF, CDH6, CCDC198, SUPT20H, TLE3, GRM4, PMCHL1, MAP9, BMP4, RPH3A, HES1, PLPPR2, CALCA, CCNL2, CHERP, PLP1, FOXM1, EPHA1, PRG2, ABCA2, LMNA, TH, ROM1, ASCC2,
LRCH4, NLE1, ERG28, FBLN1, IFT27, TCF7L2, TECPR2, MYO6, WDR18, SIRT5, DHFR, HGH1, SIX6, HDAC6, ELN, ARHGAP44, GNGT1, MED1, DLEC1, ZYX, IGHM, MAN2C1, MUC3A, KIR2DL5B, ENPP1,
HTR3A, SPATA20, GGTLC2, SLC4A8, ACVR1B, GMEB1, PPIL6, NSUN5P2, SNAPC2, ZNF609, ANGPTL2, GRP, HYAL1, NANOGP1, TNXA, SOX4, KIR2DP1, DOCK6, JPH2, RPAIN, NPVF, SMARCD1, STRA6, UBE3A, NOTCH3,
SLC16A8, NPRL3, SORBS3, CACNA1F, KLHL41, ESPN, HOXA9, ACHE, IFNA7, SLC25A16, H1-6, SYDE1, CIITA, SGSM2, ANK1, AIMP2, ATP6V0E1, PDGFA, TXNRD2, GNAO1, UBAP2L, OTUB1, ATP6V1G2, LY6D, CALD1,
MFGE8, IFNA13, ITIH1, TRPM4, MAT1A, SSX2B, DZIP1, SERPINB3, ZCCHC14, MYO7B, RANBP3, ENO1, FMO2, NEU3, TESC, PRB4, STC2, DMPK, LBX1, KAZALD1, MARCHF2, MLXIP, CDC25A, RBMXL2, ESR1,
JRK, MYCN, IFRD2, SEPHS1, ANKRD7, PLCH1, KCND3, ADRA2A, ANKRD2, EYA3, ANTXR1, KLK5, ZNF428, CTSB, PRKCE, IGFBP2, BRPF1, ZNF787, MLLT1, EDA, POU5F1, NOS2, PARVB, EMD, TRPM3,
DLGAP4, KRT6A, PROZ, CAMK1G, NDST1, VPS39, CENPN, ABHD4, GAS6, SCAND1, FMNL1, CALM3, TULP3, MAPKAPK3, TMPRSS11D, UQCRC1, TFR2, PITPNM3, KCNN3, LDLR, FBN1, IFNA6, C4B, SMARCA4, EFNA3,
NANOGP8, ADAM11, ARHGAP35, DCTN1, TEDC2, SLC22A1, SLC48A1, GAS1, GH1, PTPN18, PHF20, EPHB2, KRT6C, CAMK1, FAM3A, SPC25, H6PD, SGSH, IL3RA, RUSF1, CDK16, SEMA6C, PLCG1, TFAP2A, KIR2DL2,
SSX2, NLRX1, TEX11, CA11, JARID2, SAA2, MEAK7, ATP2A3, CREB3L1, FZD9, TSPAN1, NR1I3, KDM4F, HES2, SMAD9, EEF1D, PDE1C, GCAT, MTHFR, PCDH12, FAM86B2, CSNK1E, DUS1L, GRIN1, NT5C,
PRRG1, TCF25, OBSCN, SPEF1, ELOVL5, DOT1L, CBX5, ALLC, GGTLC1, RPL38, SIGIRR, SCGN, MEA1, INSRR, ECE1, FMO3, MAP3K13, WDTC1, U2AF2, DPM2, IFNA2, RHAG, ILF3, BCKDHB, ERICH1,
DSPP, VDAC3, FXYD3, PRR36, CYP3A43, GABRR2, PRPH, TSSC4, C8B, TTC22, CDK5R2, KNG1, LSM14B, EHD1, TPTEP2-CSNK1E, CRYBB3, CD72, AQP6, GMPPB, PTPRCAP, HUS1, PXDN, ADA, NRG2, CHAC1,
ELAC2, PES1, SMARCB1, ROBO3, RFX1, SLC28A2, COPZ2, MZF1, XAB2, FAM193B, KCNG1, STAT5A, PAK4, NCKAP1L, FARSA, TBC1D9B, SH3TC1, PACS2, SERPINF2, DNPEP, COPG1, TMEM151B, TNPO3, PLPPR3, EXOSC2,
KMT2A, PBX2, ABCG1, HPS4, RBM12B, TMPRSS5, NQO1, NPHS1, EGFL7, PLEKHM1, KCNK10, BCL2L1, PPP2R1A, SIRPB1, IFNA8, KRTAP5-7, IGHG2, SOX15, CDK13, FOXF2, HIPK1, APOL2, HEMK1, ACTN4, TGFBRAP1,
VEGFB, DAPK2, UBE2O, MEPCE, BIRC5, TSSK1B, SAMD4B, AQP3, ZBTB7A, ZHX3, FEN1, SMCP, MUC1, BTBD18, SCD, C4A, PPP1R37, RTN2, PCNX2, KLK1, IFNA4, WBP2, PPP2R5A, VAMP2, CFB,
MAPKBP1, NRXN3, CEP104, MCM4, ESRP2, MRPL4, PRDX6, TAX1BP3, NFIB, ABO, SDC3, SEPTIN8, PTGDR2, ZKSCAN4, CD5, FOXO1, HYAL4, LRRC17, RNF5, ANKRD40CL, DPH2, PTEN, TJP3, SSX8P, LMF1,
CYTH3, TRIM28, CNOT9, PC, DHX29, MED22, FAM149A, PLA2G2A, CACNA1I, ADAMTS7, NEUROD6, RTL8C, AP3D1, CDKL5, RAC3, TAF1C, CIZ1, CREBZF, ASAP3, MLLT10, MTF1, KRT6B, DHPS, CAV3, DSCC1,
CPNE1, MAP3K9, PARM1, GNA11, DHRS1, PDE6G, TFDP1, TPP1, ST8SIA2, NIPSNAP1, PABPN1, ISOC2, WWOX, MYF5, GUCY1A2, DCAF7, PDX1, NTRK2, SMG9, COL4A6, VPS13D, NHLH1, KIR2DL5A, LYL1, MED25,
KPNA6, EZR, PRB3, CDKN1C, TPM2, CALR, MRPL12, TMCO6, NUCKS1, ACOT11, RAB6B, ACACA, POU3F2, RGS16, PPY, KIR3DP1, CD5L, TRIM62, CDKN3, NAALADL1, SIX1, IGHA2, SNED1, SRRT, LCMT2,
MYH11, MMP14, HIRIP3, ABCC3, PRB2, PLA2G4B, CREBBP, PLIN1, PPIL2, TYR, APOE, KIRREL1, SRPRA, COL6A2, ENTPD6, PDZD2, NCF1B, CSHL1, PML, UBE3B, GNAT1, SLC6A8, EDN3, MPP2, SEPTIN9,
CSK, HOXC5, SLC7A7, DXO, MGMT, ALPL, BEST2, SPAG11A, CALML5, AAK1, JMJD7-PLA2G4B, ADAM15, CARM1, DLG3, AGFG2, PTBP3, DDX51, PTGER3, PLXNB2, ALX4, DNM1, SAPCD1, ACADL, SPACA1, NCOR2,
IDS, FERMT2, TBX6, ZKSCAN3, SUPT6H, RXRA, VIPR2, CELA3B, PAQR6, MARK2, ESRRG, AFF2, ATP6V0C, SLC19A1, MBOAT7, RUNX1, FBXO40, SLC12A3, NCF1, SLC6A6, CALML3, HSPB8, PPT2, EMX1, MBP,
DRD2, KCNAB2, OR1F1, DDX28, CYP2E1, ADD2, PER2, OCRL, SSX4B, SLC35D1, GPR45, RIMS3, HTR1D, LTBP3, EVA1B, TMEM63A, SMARCD2, MAP1B, C1QL1, SQSTM1, PMCH, MED16, HPCAL4, ABCB8, SOX1,
PITX1, PPDPF, RTL8B, AQP5, FARP2, CCKBR, SARDH, WNT6, CACNG4, ALDOA, SYNJ2, PFKFB2, H2AB2, SPTAN1, ADORA2A, ITGB8, CSDC2, SSX1, PHACTR4, TTC38, ETV1, SSX4, PRF1, CEP250, KHSRP,
CITED1, H2AB3, LAMA2, RNF216, ABCF2, LHX5, TAL1, PRH1, GNB3, CAMK2A, EFNA2, GPD1, LHX3, IGF1R, TMEM59L, SNW1, HR, CD8B2, F5, PCBP2, SLC5A1, DCHS1, RTL8A, RBM38, IGHG1,
SURF1, FAM110B, SLC35A2, KIR3DL1, NTM, RHOBTB2, SRGAP2, FARS2, HBEGF, THBS1, SSX3, TGM2, CCDC85C, GPR22, GGT3P, HRAS, SH3BP1, AP3B2, KIR3DL3, TENM4, RARB, GRINA, B4GALT7, AGER, RGS4,
PTPN1, APLNR, UBAP2, PRR5, WNT5A, OPHN1, EFNA1, AKAP4, CGREF1, CCK, GRIA3, HTT, ZMYM3, CD22, SNTB2, PMCHL2, MSH6, BCR, SLC39A7, ITPR2, RAB8A, ALDH1A2, GMPPA, PSCA, AP4M1,
NF2, DNM2, PRLR, CRYBB1, SPECC1L, CYP3A5, ANGPT2, PTCRA, HPD, POU5F1B, ZMAT4, CSF1, MAFK, GH2, DDX6, SH3BGRL3, ACACB, COMT, SSH3, SMPX, ABCF2-H2BK1, SLC10A2, CDC25C, PGAP2, DUSP26,
NOS1, RBM10, PYGB, LEP, SLC25A23, PFN1, NUSAP1, IGF2-AS, BRF1, GATA2, PBXIP1, NPAS2, SLC25A37, OTC, GGT2P, FZD8, LRRC36, CRYBG2, RAD51, GPER1, LILRA5, NEU2, RHOG, PDLIM7, NASP,
SLC35G2, GUK1, TIMM10, GABRA3, OGFR, LMTK2, FADS3, NELFE, PNPO, KIF20A, NCF1C, ANKHD1-EIF4EBP3, MERTK, DHODH, MATN1, EPS8L1, EHBP1L1, IGHG4, YIPF2, SLC27A2, COL11A2, TEP1, ZNF324B, PNPLA2, ERBB4,
SSX5, HDAC11, RPL37AP8, RALY, BLMH, CHRNA3, EXOSC4, GPSM2, RHO, ADNP2, GCNT2, SLC4A2, IL2RG, NAT9, PTGDS, ACO2, CSH1, PAX5, ACTL7A, PHLDB1, ARG2, ARHGEF15, CUEDC1, USB1, FLNB,
MBD3, KIR2DL3, LZTS1, ADGB, PRKD2, MTAP, IGHG3, SORL1, DIP2C, SLC24A3, MTA1, GRN, SEMA4G, ARHGDIA, GRAMD1B, FSHR, SNRNP70, KCNJ5, KCNB1, RGS6, TRMU, CTNNA2, DIPK2B, KIR2DS2, HAS1,
JMJD7, SHC3, RTEL1, SLC6A2, NLK, MAP1S, ALK, TECR, IGHD, HILPDA, HS6ST1, RPL5, ADAMTSL2, MYL10, FGD2, HLA-DOA, WT1, CD3E, ADAM5, ARID3A, SLC26A1, AKR1C4, CABP1, PRAF2, ESPL1,
ELK1, TUBB4B, LARP1, WDR55, ATP1A2, SEPTIN6, EIF3C, HAPLN2, IKBKE, SCAMP4, HS3ST1, HCFC1R1, AP2S1, DDX49, DNAJB2, RBM6, PNMT, SHH, RPL27A, ANKHD1, BCHE, SPINK2, CABIN1, PLCH2, NUDT7,
RNF6, DIAPH1, CALB2, FGFR4, DNAJC12, FBXO21, CELSR3, JPT2, AHCYL1, SRRM1, TFDP3, ELMO1, IL18BP, BABAM2, CPLX2, VSX1, GRK2, KDM4D, SIPA1L3, PPME1, DKC1, TSR3, CEACAM21, CRYBA2, GDF11,
SLC43A1, IFNA5, YKT6, HOXD13, RWDD2A, DEPDC5, AFDN, DNAAF1, KRTAP5-10, IGHA1, THRA, DHFR2, RPL14, ADCY9, GTPBP6, CELSR2, SERPINE1, KISS1, RPL28, APRT, NOX1, FBXO41, STIP1, UBA1, BRD4,
PHF7, CA12, EEF2KMT, SPINT1, BMP8A, PLCB2, ALDH3B1, IRF5, ABCC2, CSRP3, SEPTIN5, ZNF324, GP1BA, RAB38, GPM6B, STAG3, RGS11, IQCH, B9D1, RBMS2, ADRB3, GOLGA2, TDRD12, PCDHB12, ELF4,
EVL, APOL1, IL36RN, NFAT5, KIF3C, ARPC4, CLDN18, SYNGR1, AKAP1, PTDSS2, ACAN, PTOV1, PHOX2B, OR1F2P, KIR2DL1, MAP4K1, HPS1, GPR63, HAND2, MAGEC2, ITGB5, SSX7, PTK2B, AARS1, COL6A1,
GTPBP1, WNT5B, LRFN4, ATP1B4, RYR2, ANXA6, KIF2C, SLITRK5, HOXA1, FETUB, MUC5B, LSP1, CCL1, FASTKD4, DDX19A, ACTR1A, MAP3K11, UCP2, MGAT3, CBLC, SERPINA1, FOXL1, ST6GALNAC4, KIR2DL4, ZNF652,
RBP4, LARGE1, TESPA1, ITGB4, SERGEF, SIRPG, SFTPC, KIAA0586, PLVAP, GJC2, RAPGEF3, GGT1, ITPK1, PDE12, SRRM2, PPP1R1A, SEC16A, FAM86B1, SIK3, FOXE3, RENBP, HOXD3, IFNA1, CSH2, NCLN,
RPRD2, MYH4, B3GNT4, CD8B, HOXD10, MAPK8IP3, HBQ1, GSTM2, AKR1C3, SLC5A7, NSG2, MAPRE3, MAML3, LIPC, DEFA5, FLNA, CACNA1A, AGXT, ITGA3, RNH1, TIMP3, TNPO2, PCM1, SYMPK, TDG,
TNXB, RAD23A, C2CD2L, KIR3DL2, BAIAP3, CRMP1, TIMM23, CAPN3, IFT74, TCP11, MAZ, TREX2, ZMIZ2, CNPY4, PTPN11, AKR1C1, PTPRB, AKR1C2, FKBP8, KCNJ6, MYH9, PTGER1, PCDHB11, ATRX, TCF3,
FANCI, TBC1D22A, MFAP2, GFOD1, INSR, NANOG, SLIT3, LGI2, LYPLA2, LRRC15, E2F2, MID1IP1, MAP7, SGCB, TP73, SH2B2, GGA3, EHHADH, HCFC1, GCGR, CEBPD, CACNA1G, WWC2, BAHCC1, EIF3CL,
KIR2DS4, TTC3, CORO7, RHOD, TRA2B, HFE, CELA3A, DTX3, PDHA2, LTBP4, APC2, SHARPIN, SLC17A9, DYNC1LI2, TLN1, MXD4, MLANA, NSUN5, ZNF235, MYO15B, GATAD2A, CDKN2C, SFTPD, SF1, NUP93,
ESS2, TFF1, ZIC4, IFNA17, KIR3DS1, CCNK, ADGRV1, SERPINB4, ANKZF1, P2RX1, POLD2, PVALB, KIF1C, CLUH, FZD5, WDR6, KAT6B, EXOC7, MBD1, ERG, ZBTB40, CYP1B1, PLAGL2, CCDC85B, TAAR2,
PEX11A, COL7A1, IFNA16, DHX8, CD79A, EDIL3, RNF41, CDC42EP4, MRC2, PHLPP1, FGF4, FKBP5, ALOX12, ICAM1, GPR135, SOX12, TFAM, SPHK2, TRIM15, CLCN7, ZNF76, CASKIN2, RSU1, SPEG, RNF24,
UCP3, JUND, RECQL4, SH2D2A, DIXDC1, ALPG, KRTAP5-2, APBA1, APBA3, HDAC5, UPF1, SSX9P, ELOA

Set: Genes Down-Regulated In HD Markers In Human Blood GSE1751
Study: GSE1751
